Organism: Homo sapiens
Source: Harmonizome dataset Tahoe Therapeutics Tahoe 100M Perturbation Atlas
Set type: drug perturbation
Association: gene-drug perturbation associations by differential expression of gene following drug perturbation
Measurement: gene expression by RNA-seq

Increased expression (100):
VIM AKAP12 FN1 FLNA CANX HSPA5 PABPC1 NPM1 HSP90AB1 PGK1 MYH9 ICAM1 SPTBN1 HNRNPA1 PPP1R15A FMNL2 PPFIA1 DYNC1H1 SFTPA2 RPS4X SEPTIN9 XRCC6 HNRNPA2B1 GBE1 SLC39A11
RPS3 PLEC HSPA8 HNRNPU SREBF2 SCD DSCAM BACE2 NLGN1 KAZN CEP250 EEF2 ST13 TNNC1 CTTN MSI2 SOD2 SERINC1 RPL4 MCL1 NFE2L1 RPL14 HLA-E STAT1 STK10
TCF20 AATF UBR4 TCOF1 KDM3A AGAP1 PRELID2 GNAI3 SPTAN1 CCDC47 LAMP2 IGFN1 ALMS1 LSAMP RPL13A RABGEF1 CAMTA1 MSN EGLN1 ACLY HNRNPH1 RPL7 DST LRRFIP1 YWHAZ
DDX3Y BHLHE40 FAM219A HSP90B1 HNRNPK ACTN4 BZW1 SND1 ARHGAP5 HIVEP2 HDLBP SMG1 ADAR SUCO CALR G3BP2 PMEL EIF3A ST3GAL6 SUPT6H YME1L1 ARL6IP1 TGFBR1 CALM2 CLIC4

Decreased expression (100):
GAPDH POTEF IMMP2L PHLDA1 MT2A HSP90AA1 SPARC FRMD5 CCND1 MAP1LC3B CXCL8 NDRG1 FNDC3B TMSB10 FTL HMGA1 ANKRD28 KMT2E CYB5R3 ACTG1 RNF145 CCNL1 SEPTIN7 VDAC1 RPLP1
MAML3 RPL35A AKT3 BPTF JMJD1C QKI DYRK1A TAX1BP1 SERPINA3 TBL1XR1 LUC7L3 TAGLN2 LOC112694756 IGF2BP2 S100A9 PFN1 PKM TENM1 PDCD10 RPS6KA5 ANKRD1 RBM39 RPL36 CHD1 RHOBTB3
SEC24A RHEB CBX3 S100A10 LGALS3BP LGALS1 RPL28 MARCKS RSRC1 EGR1 SOX10 CFAP20DC AKAP9 CTDSPL LOC102724023 ERO1A SOX6 P4HB BZW2 CDK6 PHF21A RPLP2 KHDRBS3 WWTR1 GNB4
ZCCHC7 NOP58 BICD1 CPEB2 IL1RAPL1 ARL15 SHISA5 MAML2 NEK1 RPS6 SRPK2 TOB2 ZNF207 IER3 DDIT4 LINC02798 EIF4G2 PHF14 RPL34 RPS14 FBXO32 GRIK5 SBF2 ZNF292 ZMYND8

Gene list: Crizotinib (hydrochloride)_SK-MEL-2
Crizotinib (hydrochloride) perturbation in SK-MEL-2 cell line (Tahoe Therapeutics)
